# PDIA4

Organism: Homo sapiens
Source: Harmonizome dataset CM4AI KOLF21J CRISPRi Gene Perturbation Atlas
Set type: gene perturbation
Association: gene-gene perturbation associations by differential expression of gene A following perturbation of gene B
Measurement: gene expression by RNA-seq

protein disulfide isomerase family A, member 4.  (NCBI Entrez Gene Database, 9601)

Increased expression (229):
CHST5 PRR35 CHIT1 PRPH TNFRSF11B SBSN CERKL LEP BTNL2 CELF6 TMEM229A OR6F1 PTGER4 CCL5 NMBR SEMA3G PTPN7 PLPP4 SPMIP7 ZNF575 MST1 PTPRH ELF4 LAX1 PTGDR2
PCDHA3 FAM90A26 GUCA1A TAS1R3 FAM187B USH1G TARP GUCA1B NRN1 SLC5A1 USP26 GFAP OLIG3 C19orf67 GPR26 MYOM2 SLC23A3 ANKRD34A C11orf87 CXCL2 DMRTC1B DRICH1 DUXB GNLY CABP4
TSGA13 PDYN TNNI1 NCF1 PCDHGB3 MYBPC3 SCG2 DNAAF19 DEFB108B DDC C3AR1 LTB4R2 SPI1 HTRA4 ELOVL3 LRTM3 GMCL2 FAM237B SLURP2 CIMIP7 LITAFD STPG3 MAJIN TERB1 VXN
CFAP141 MAB21L4 TMIGD1 STX11 C1QTNF9 APOBEC4 RNF113B MIA GDF10 TFEC F8A2 IL4 PIWIL1 NPFF CDKN2A CEACAM8 TBC1D3B ADRB3 SDR16C5 DLK1 GDF7 BLNK ALG10B TNFRSF14 BSX
TRIM55 MAGEB17 PRR15L MC5R FOXE1 SLC7A4 CWH43 MMP1 GLT6D1 AQP1 PLGLB2 LHB CDC20B TTC36 TAS2R41 LANCL3 GPD1 ONECUT3 PCDHGA2 TRIM50 POU3F2 TRADD HOXD1 RNASE11 CAGE1
TAS2R50 CTAGE4 QNG1 CXCR2 HHATL TESPA1 PCDHGA3 FNDC9 PCDHGB1 APOF SPINT4 IGIP GMNC LMX1B LOC102724877 FAM9B MEIS1 TPPP3 IL2RB NMUR2 TRPC5OS CRYGN BTBD16 TYR GPT
BTBD19 KCNE1 KCNE4 CFP B4GALNT1 OR2AJ1 PHETA1 SOX5 ABCA13 CEP164 ZNF878 HNRNPA1L2 CRYBG1 OBSCN FZD5 DDX41 NOL4 RUSC1 ZNF501 ANO6 KCTD12 LRWD1 SERTAD3 UBE2L6 ZDHHC4
PSMA4 BRSK1 TOX3 FAF1 PNPLA4 THNSL2 CCDC33 OSBP CRYBA1 FAM47E EFNA1 ASB6 ZNF28 EYA2 CSTF2T SPMIP3 CCR3 PKHD1L1 TPH2 FAM209B LYNX1 SLC4A9 SH2D4B TICAM1 BDKRB2
SLC16A13 FDXR SRI VEZF1 C2orf78 C19orf85 SLC46A1 PRODH WFDC10B ASF1A CRY1 USP27X RPL7A UBE2C ABRACL SARNP POLR2B ZSCAN26 AIFM2 EDC3 HMGB2 ROCK2 GNG10 GLRA2 IRF3
SC5D RPL29 FAM162A TLCD5

Decreased expression (123):
GLRA1, PCDHA6, CLDN18, GAPDHS, CDH6, RELN, SKIC3, CNTNAP4, FCGR2A, TMEM86A, UTS2, MFAP5, BMX, TMEM132C, KCNMB1, FLNC, MAEL, THRSP, FRK, RFPL2, HORMAD1, CPSF4L, TSPAN16, ZNF436, PRB2,
HLX, CCR6, SLC26A4, CBX8, SYT15, ANGPTL8, FIP1L1, HES3, NOX1, MEPE, WDR44, MADD, C11orf71, BCDIN3D, ZNF335, PDIA4, GPATCH3, GPM6A, GPR27, ALX4, SULT1A1, HTR1F, PRKAG1, WASF3, SEC24B,
UNC5CL, MCM8, PAPLN, DHRS2, ADRA1D, TMEM107, MAPK15, TMEM278, TBX6, MASP1, CAPZA2, ACSL1, CEACAM1, ENTPD7, NNAT, SLC66A1, CBLC, TNC, DCUN1D2, ZFYVE16, LBP, ZNF92, PRSS51, ZHX3, CRLF2,
MCC, ASL, VEZT, GPLD1, ANO8, ZNF562, ZNF81, HRK, FN3KRP, SNRNP48, ZNF891, AS3MT, DENND4B, CRISPLD1, FAM86B2, AIF1, TMEM232, ABTB2, ZNF287, ERCC6, ANKRD6, ZNF404, LMNTD2, ECT2L, ANKHD1,
PCMTD2, RIMS4, DHFR, POLR1D, FERRY3, ZSCAN9, LEAP2, TFR2, UNC13D, NAV3, ZNF778, CNOT12, SNRPG, ITIH5, ERICH1, GEMIN5, KREMEN2, CABLES1, NFATC2IP, TBC1D30, RND1, TMEM67, BCL10
